# Meloxicam_NCI-H1792

Organism: Homo sapiens
Source: Harmonizome dataset Tahoe Therapeutics Tahoe 100M Perturbation Atlas
Set type: drug perturbation
Association: gene-drug perturbation associations by differential expression of gene following drug perturbation
Measurement: gene expression by RNA-seq

Meloxicam perturbation in NCI-H1792 cell line (Tahoe Therapeutics)

Increased expression (100):
- FNDC3B (fibronectin type III domain containing 3B)
- GRB10 (growth factor receptor bound protein 10)
- RICTOR (RPTOR independent companion of MTOR complex 2)
- SOD2 (superoxide dismutase 2)
- HSPA5 (heat shock protein family A (Hsp70) member 5)
- OSMR (oncostatin M receptor)
- TRIO (trio Rho guanine nucleotide exchange factor)
- RBM39 (RNA binding motif protein 39)
- FAM20C (FAM20C golgi associated secretory pathway kinase)
- AOPEP (aminopeptidase O (putative))
- MAP4K4 (mitogen-activated protein kinase kinase kinase kinase 4)
- HMGA2 (high mobility group AT-hook 2)
- STRN3 (striatin 3)
- PTPN12 (protein tyrosine phosphatase non-receptor type 12)
- ATP13A3 (ATPase 13A3)
- ANKRD28 (ankyrin repeat domain 28)
- DSCAM (DS cell adhesion molecule)
- CD109 (CD109 molecule)
- USP3 (ubiquitin specific peptidase 3)
- HSP90AB1 (heat shock protein 90 alpha family class B member 1)
- YME1L1 (YME1 like 1 ATPase)
- ADD3 (adducin 3)
- SPRED2 (sprouty related EVH1 domain containing 2)
- ZEB2 (zinc finger E-box binding homeobox 2)
- KDM3A (lysine demethylase 3A)
- HDLBP (high density lipoprotein binding protein)
- ANXA2 (annexin A2)
- CTNND1 (catenin delta 1)
- ARHGAP5 (Rho GTPase activating protein 5)
- KLF7 (KLF transcription factor 7)
- MARCHF6 (membrane associated ring-CH-type finger 6)
- CD44 (CD44 molecule (IN blood group))
- RUNX2 (RUNX family transcription factor 2)
- LHFPL2 (LHFPL tetraspan subfamily member 2)
- WAC (WW domain containing adaptor with coiled-coil)
- USP15 (ubiquitin specific peptidase 15)
- NEDD4L (NEDD4 like E3 ubiquitin protein ligase)
- SBF2 (SET binding factor 2)
- FOXO3 (forkhead box O3)
- PDLIM5 (PDZ and LIM domain 5)
- SEC23A (SEC23 homolog A, COPII component)
- PARD3 (par-3 family cell polarity regulator)
- CNOT2 (CCR4-NOT transcription complex subunit 2)
- SIK3 (SIK family kinase 3)
- NRP1 (neuropilin 1)
- PIK3C2A (phosphatidylinositol-4-phosphate 3-kinase catalytic subunit type 2 alpha)
- TNKS (tankyrase)
- MON2 (MON2 regulator of endosome-to-Golgi trafficking)
- PDGFC (platelet derived growth factor C)
- ABI1 (abl interactor 1)
- NF1 (neurofibromin 1)
- SPAG9 (sperm associated antigen 9)
- AHNAK (AHNAK nucleoprotein)
- NCOA7 (nuclear receptor coactivator 7)
- SRP54 (signal recognition particle 54)
- EPS8 (EGFR pathway substrate 8, signaling adaptor)
- NPC1 (NPC intracellular cholesterol transporter 1)
- SMURF2 (SMAD specific E3 ubiquitin protein ligase 2)
- UBE2H (ubiquitin conjugating enzyme E2 H)
- ZNF207 (zinc finger protein 207)
- CDK17 (cyclin dependent kinase 17)
- SREBF2 (sterol regulatory element binding transcription factor 2)
- MMAB (metabolism of cobalamin associated B)
- POU2F1 (POU class 2 homeobox 1)
- WDR37 (WD repeat domain 37)
- ITCH (itchy E3 ubiquitin protein ligase)
- MKLN1 (muskelin 1)
- SUN1 (Sad1 and UNC84 domain containing 1)
- UBR4 (ubiquitin protein ligase E3 component n-recognin 4)
- SLC5A3 (solute carrier family 5 member 3)
- MINDY2 (MINDY lysine 48 deubiquitinase 2)
- EHBP1 (EH domain binding protein 1)
- FRMD5 (FERM domain containing 5)
- SMAD3 (SMAD family member 3)
- RB1CC1 (RB1 inducible coiled-coil 1)
- KANSL1 (KAT8 regulatory NSL complex subunit 1)
- BZW1 (basic leucine zipper and W2 domains 1)
- IQGAP1 (IQ motif containing GTPase activating protein 1)
- PUM2 (pumilio RNA binding family member 2)
- ALDH1A3 (aldehyde dehydrogenase 1 family member A3)
- SPRED1 (sprouty related EVH1 domain containing 1)
- PIK3C3 (phosphatidylinositol 3-kinase catalytic subunit type 3)
- TTLL10 (tubulin tyrosine ligase like 10)
- NPEPPS (aminopeptidase puromycin sensitive)
- DAAM1 (dishevelled associated activator of morphogenesis 1)
- PALM2AKAP2 (PALM2 and AKAP2 fusion)
- CHIC2 (cysteine rich hydrophobic domain 2)
- OGA (O-GlcNAcase)
- COL12A1 (collagen type XII alpha 1 chain)
- TNNC1 (troponin C1, slow skeletal and cardiac type)
- RAB27B (RAB27B, member RAS oncogene family)
- PPP2R2A (protein phosphatase 2 regulatory subunit Balpha)
- ETNK1 (ethanolamine kinase 1)
- THBS1 (thrombospondin 1)
- MYOF (myoferlin)
- CNOT4 (CCR4-NOT transcription complex subunit 4)
- COPA (coat protein complex I subunit alpha)
- ERRFI1 (ERBB receptor feedback inhibitor 1)
- HELZ (helicase with zinc finger)
- PPP1R15B (protein phosphatase 1 regulatory subunit 15B)

Decreased expression (100):
GAPDH VIM TMSB10 PDE4D NDRG1 STC1 MT2A HSP90B1 FTL SDK1 P4HB RPS6 PTMA RPL35A RPL31 AKAP12 TIMP1 RPL37A CXCL8 TPT1 B2M RPS8 ENO1 RPS19 RPS12
NAP1L1 EIF1 RABGEF1 RPS29 LRRFIP1 IFI6 RPLP2 PKM CDCP1 RPL11 RPS13 NRG1 KTN1 TFPI2 RPS25 CA12 HMGA1 ENO2 RPLP1 RPL36 VEGFA RPL28 RPL9 ITPR1 RPS3
SQSTM1 RPS11 ZFP36L1 RPS23 RPL17-C18orf32 AGAP1 RPS2 TM4SF1 ASPH MARCKS RPS27 RPL23 HLA-B IFITM3 RPL19 LDHA HSP90AA1 RPL37 BTG1 POTEF RPS24 PDIA3 HM13 EIF2AK2 ANGPTL4
ADM BNIP3 RPS17 RPL5 PITPNC1 S100A10 PCBP2 CDH13 GFPT1 RPL38 PLOD2 RPS16 TGFB1 RPL32 RPS21 RPL7A INTS6 S100A6 CUX1 RPL26 ATP5MC2 IFI27 MAML3 RPS10 IFI44L
